Gene set: LJP009 HEPG2 24H-ponatinib-0.37
Species: Homo sapiens
Database: Enrichr library LINCS L1000 Chem Pert
Set type: genes differentially expressed after treatment with a drug or compound
Resource: https://clue.io/

Up-regulated or higher (26):
DDIT4, HBE1, HNRNPL, CHI3L2, CHI3L1, ASNS, FGFR3, IRX5, SPP1, HMOX1, GPM6B, DHRS2, UBR7, GNAS, NXT2, PHGDH, EIF2S3, SESN1, LMO3, RHOH, SLC11A2, FOLR1, PMP22, AKR1B1, TNIP1,
DDX3Y

Down-regulated or lower (56):
- APOL1 (apolipoprotein L1)
- ARG2 (arginase 2)
- BASP1 (brain abundant membrane attached signal protein 1)
- BDH1 (3-hydroxybutyrate dehydrogenase 1)
- C7 (complement C7)
- CALD1 (caldesmon 1)
- CD24 (CD24 molecule)
- CD74 (CD74 molecule)
- CEACAM6 (CEA cell adhesion molecule 6)
- CELF2 (CUGBP Elav-like family member 2)
- CITED2 (Cbp/p300 interacting transactivator with ED-rich tail 2)
- COL6A3 (collagen type VI alpha 3 chain)
- CSTA (cystatin A)
- CTBP2 (C-terminal binding protein 2)
- CYP3A5 (cytochrome P450 family 3 subfamily A member 5)
- DUOX2 (dual oxidase 2)
- FCN1 (ficolin 1)
- FHL1 (four and a half LIM domains 1)
- FILIP1L (filamin A interacting protein 1 like)
- GPX2 (glutathione peroxidase 2)
- HLA-DPA1 (major histocompatibility complex, class II, DP alpha 1)
- HLA-DPB1 (major histocompatibility complex, class II, DP beta 1)
- HLA-DQA1 (major histocompatibility complex, class II, DQ alpha 1)
- HLA-DQB1 (major histocompatibility complex, class II, DQ beta 1)
- HLA-DRA (major histocompatibility complex, class II, DR alpha)
- HLA-DRB1 (major histocompatibility complex, class II, DR beta 1)
- IGF1 (insulin like growth factor 1)
- IGHM (immunoglobulin heavy constant mu)
- JUN (Jun proto-oncogene, AP-1 transcription factor subunit)
- KCTD12 (potassium channel tetramerization domain containing 12)
- KLF4 (KLF transcription factor 4)
- LDLR (low density lipoprotein receptor)
- LYZ (lysozyme)
- MARCKS (myristoylated alanine rich protein kinase C substrate)
- MIR22HG (MIR22 host gene)
- MT1E (metallothionein 1E)
- MUC4 (mucin 4, cell surface associated)
- MXRA5 (matrix remodeling associated 5)
- MYB (MYB proto-oncogene, transcription factor)
- NEAT1 (nuclear paraspeckle assembly transcript 1)
- OSR2 (odd-skipped related transciption factor 2)
- PALLD (palladin, cytoskeletal associated protein)
- PDLIM3 (PDZ and LIM domain 3)
- PLA2G2A (phospholipase A2 group IIA)
- S100P (S100 calcium binding protein P)
- SERPINE1 (serpin family E member 1)
- SFRP4 (secreted frizzled related protein 4)
- SLC38A2 (solute carrier family 38 member 2)
- SOX4 (SRY-box transcription factor 4)
- STAR (steroidogenic acute regulatory protein)
- TCF7L2 (transcription factor 7 like 2)
- TENT4A (terminal nucleotidyltransferase 4A)
- THBS1 (thrombospondin 1)
- TMEM176B (transmembrane protein 176B)
- TNFRSF21 (TNF receptor superfamily member 21)
- VNN1 (vanin 1)
